gfi1b_22201127_amulv_gof_mouse_gpl6246_gds4302
Mus musculus (genes given as human orthologs), Harmonizome dataset GEO Signatures of Differentially Expressed Genes for Transcription Factor Perturbations

Study: GDS4302
Link: http://www.ncbi.nlm.nih.gov/geo/query/acc.cgi?acc=GDS4302
Set type: transcription factor perturbation
Association: gene-transcription factor associations by differential expression of gene following perturbation of transcription factor
Measurement: gene expression by microarray

Increased expression (529):
LYZ, REG1B, BHLHA15, ANGPTL4, CNPY2, SH3BP1, RNU7-1, PDLIM2, TCF7, ALKBH4, KRTCAP2, ISG20, PTGS1, PNP, TSKU, PTPN6, TOR1A, C19orf38, GNS, SUN2, SLC17A9, MFSD12, BLOC1S1, TMEM63B, CXXC5,
JUND, MPV17L2, TAPBP, TMED7, QSOX1, NDUFV3, TTYH3, MINDY1, SLC43A2, GAS2, FBXO6, CTSD, SLC15A3, MPP7, SPOP, DHCR24, TMEM120B, SLC39A7, MMP13, ARHGAP9, KDM4A, FAM220A, CXCR5, PLEKHO2, LSP1,
HLA-DMB, MYO18A, HEPACAM2, ZNF385A, DCLRE1A, ECH1, ATP5MF, PIP5K1C, IRF2BP2, SPCS2, ACE2, PNPLA6, GRB7, DDC, ATP2A3, FGD2, CIC, ABHD8, PTTG1IP, TMEM214, RAPGEF3, PLXNA1, HDLBP, RFK, IL1R2,
TMEM63A, GRPEL2, ZNF296, TRMT2A, SEMA4A, DOK1, MFF, TMEM86A, POLD4, GOLM1, MAST1, SFT2D2, SEMA6D, SYNE3, NUDT19, ARMCX3, SEPTIN1, CD300LF, SLC29A3, RGS14, GNA15, TIPE1, MIF4GD, MYCN, LITAF,
RILPL1, CYBB, GRN, RAB37, TMEM59L, SLA2, SOCS3, CD79B, ABR, CAMKK1, TCF25, DAB2IP, PLA2G6, FAM234B, LDLRAP1, TNFAIP3, GNA13, KIAA1614, SLC14A1, TAGAP, ADSS1, SLC45A4, XBP1, LDB1, ADAM15,
INF2, RELT, PPP1R16B, TRAM1, SURF4, CD151, MAP3K12, MEN1, SLPI, TM7SF3, IKZF3, ELOVL7, INPP5B, PPP1R9B, PDE2A, PIK3C2B, ERP29, CYB561A3, ORAI2, ALDH9A1, TRAF7, STON1, HTRA2, SH3BP5, ITPK1,
PAGR1, DTX2, EPHB6, SHISA5, SLC48A1, CSTPP1, SAMSN1, AGPAT2, UGGT1, ABCB8, HLA-A, CD37, IRAK3, SSR4, TREML2, PLD3, SLCO4A1, RIT1, UFSP1, PRDM1, SCAMP3, EMID1, LMF2, SEMA3G, TLN1,
PPM1M, CYTH4, NXN, STING1, GSN, IRF8, CCDC97, ZFPM1, PIGO, LRWD1, FGFR1OP2, AUP1, LMAN1, SSR2, PGF, DNMT3A, MAP4K1, CD81, TMED3, TREM1, TMEM259, UNC119, RIDA, PLPP5, TMEM50A,
LGALS3BP, DENND3, ARAP1, VAMP8, DNAJC3, TSPAN14, PPP2R5B, CLGN, FYRD1, ACOX3, B3GNT7, HMGCL, P2RX1, LAPTM4A, IKBIP, PTPN22, ARFGAP3, TBL2, DDX49, RRBP1, LAX1, RBM5, SIRT2, JAK3, PRXL2C,
PCYT1A, PALM, GRB10, CHSY1, ST14, YPEL2, NIPAL3, XDH, TGM1, SEC24D, ACLY, NCKAP1L, TGFB1, HIP1R, CST7, PLK3, CNST, PTMA, LAT2, TMBIM4, VPS11, SCARNA13, ACTN1, ARHGEF39, SUOX,
SIDT2, LCP2, CISH, POFUT4, EME1, SLC44A4, ING1, CRH, PCYT1B, SOAT1, CORO1A, GPR137B, P4HB, CASS4, SIAH2, LY6E, POMT1, MAGED1, DDIT4, RILPL2, CDCA3, HDDC3, UNC93B1, SPN, ERP44,
TRIM8, SRD5A3, SH3GLB2, XXYLT1, ITGB2, IER5, ATP5IF1, CASP6, CYB561D2, NRARP, DNA2, NCAPD2, CNIH4, STK40, VPS8, CLN6, RAPGEF1, SPIB, FLT3LG, WSB2, ABHD16A, HNF1B, ADCY7, ACOX1, NSUN4,
LARP1B, PRKCH, SSC5D, PTPRA, SQSTM1, SSBP3, WBP1, GDPD1, GALNT2, HSPB6, SLC44A1, BCKDK, USP20, TMED1, CDKN2D, FOXP4, LYSMD1, B3GALT5, ACSS2, SSR3, MYL6, NCF4, ZCCHC18, EXT2, SEC61A1,
RASSF2, TXNIP, ATP13A2, TCTN1, KDELR3, PEX16, B2M, TMUB2, RNF31, RCOR2, ZFP36L2, DDOST, IFITM3, TMEM147, STT3A, MIEN1, DHX58, DCAF11, ABCB6, MIB1, STARD3, COMMD5, MTCH1, E2F2, PREX1,
LIMK1, TMCO6, DPP9, KMO, TSTD3P, HID1, IQSEC1, KDM2B, CHST12, HM13, AHDC1, ERMP1, SLC35H1, TRGV2, STX5, SRP9, NCEH1, JAK2, CTDSP2, ARHGDIB, CALHM2, GRK6, RAB27A, FKBP8, ARHGAP31,
LASP1, SLC39A1, CBFA2T3, PLA2G12A, ECE1, SEC14L1, CHRNB1, PRCP, NDUFS8, SLC12A7, PLP2, KCNAB2, NCBP1, HSPA4L, RARA, IRGM, ETFDH, RPN2, YWHAG, UCP2, GADD45A, PAPOLG, TM6SF1, PTRHD1, CDC25B,
EIF2B2, MIR671, FKBP5, CCDC47, FHL3, STX2, SV2A, SLC25A20, GRINA, THEMIS2, CDIPT, IFIH1, S1PR4, ATG12, PIK3R2, SEC23B, NR2C2AP, POGLUT2, NR1D1, ABHD2, CNP, SORD, MC1R, PDE7A, PNPLA2,
ITM2B, NPC2, SREBF2, HINFP, FADS1, DUSP7, CARS2, UCK2, NADK2, IGLL1, REEP5, PIP5K1B, UBXN2A, CRIP1, MARCHF5, PTK2B, ZRANB3, RTL5, NRG4, CDK5RAP2, SARAF, POLR1G, CTDSPL, PIM1, PRRG4,
CENPM, PATZ1, COA3, ASF1B, DNAJC24, EFHD1, GSTT2, ZBTB32, MFSD11, PRKCD, PTPN7, MYO7A, COPE, RABAC1, PGM2, DNAAF1, SKI, TSPAN31, NKIRAS1, SPIN1, CTSA, RAD51D, SYVN1, BATF, PLXND1,
RALGPS2, TBC1D31, DOLK, DERL1, SBNO2, IFT172, PTEN, TK2, OCIAD1, PIK3CD, CDK5RAP3, NUDT14, PHOSPHO1, POGLUT1, UCKL1, PLEKHM2, FDXR, ALOX5AP, LMO2, MOGS, RNASEK, SLC66A1, SAR1A, YPEL5, ST7L,
PTP4A3, PKN1, ARRDC2, TRPV2, LIX1L, SCGB3A2, ZMIZ2, TPM1, VEGFA, SMPD1, SCN2B, F8, BRI3BP, TAP2, DPAGT1, TMX4, TNFRSF13B, ELL2, RHBDF2, HES1, ENG, ADGRA3, UBE2L6, CLPTM1L, SEMA6B,
NAPSA, HYOU1, SLC2A9, COX4I1

Decreased expression (626):
TNFRSF19, GIMAP4, TMEM255A, PIPOX, IGKC, UGT1A1, P2RY10, IFTAP, MILR1, SLC39A6, HACD1, PATJ, EMP1, FCRL1, LY9, CD82, VIM, PGAM1, TGIF1, TFRC, EVL, IL33, IPMK, GNB4, RGS18,
SPPL2C, RAG2, NEK6, TPM4, BLK, DTX4, GNG2, LPAR6, SLC37A3, ST8SIA4, CPM, USF1, PLXNA3, ZNF106, GPAM, ATP23, MCOLN2, MAP3K5, ETFB, ASPH, IFNGR2, REL, RCBTB1, MRC1, H2BC21,
CRISP1, APH1B, CD36, TECPR1, EZH2, MTAP, DUSP22, CDON, TP53INP1, SGK1, SYMPK, MDH1, ARAP2, CD53, GOPC, SNX29, EGR1, SNX2, NDUFS5, BANK1, CYSLTR1, CHRNB3, CSPP1, EPB41L2, PRPSAP2,
SYNJ2BP, LPXN, IFRD1, SCN8A, KYAT3, VAMP4, COBLL1, SPDYA, FGD6, ARSB, NABP1, AGPAT3, DAP, GALNS, TNFRSF21, CISD1, PLAU, ARHGAP25, RNASE4, TNFAIP1, RCSD1, SLC9A7, PPP3CC, BMAL1, CSF1,
CTF1, EPN1, STAM, BFSP2, OR6C74, KYNU, CRLF3, EML4, ACBD3, ARHGEF11, IGHG3, TRPC4, DOCK10, CCDC50, CRHBP, SLC12A6, SCIMP, INPP5F, CDV3, KIF27, FOXO1, TNKS2, WDFY2, COMMD8, TSC1,
RGS16, DTNA, PDP1, P4HA1, PLSCR1, LCP1, UMOD, CASP8, UBE2J1, ACP1, NME6, AP1AR, FGGY, DUSP4, FGL2, PPP3CA, TMEM243, NR1D2, FETUB, RAB43, CLEC12A, BMPR2, CASP1, SELL, CLHC1,
CTSE, FAM90A1, TOP1MT, XPC, IL10RB, NLRP3, CA5B, MPND, HIPK2, CBLN2, PVR, ZSCAN21, BPIFA1, KANSL1L, P2RY13, ATP1B3, ACSM3, MECOM, USP26, CORO1C, ERVW-1, NUP205, MPZL2, CEP112, MYO9A,
ZC3HAV1L, PHF20, TIGD2, LY96, BTLA, TMEM171, MMP10, PLSCR4, GPR174, TSPAN8, RGS2, MTIF2, ARHGEF33, NUDT4, PLCH1, FAM135B, ARRDC3, PARP1, SET, ARPC5L, RGS8, TAF4B, PRKD3, UGDH, LAMC1,
RNF157, PCED1B, PRDM8, HDAC9, EIF4E3, TMOD3, PLXNC1, NRIP1, PLOD2, CHD3, SLC8A3, CORO7, ABHD17B, PES1, GSX1, OR1A1, PIGT, INPPL1, PCLAF, KRT9, CD2AP, PCBP4, PRKACB, SZRD1, CEP126,
SDE2, ZNF608, LAPTM5, FNDC3A, ATP2C1, SPAM1, ACAD8, NFIA, PECAM1, MCM9, PGAP2, GCLC, S100A10, MIR155, SEC31A, BARX2, PHLDA1, LVRN, DCTPP1, NGLY1, CHCHD7, TIFA, MYCBPAP, ATP6AP1, MACC1,
C4A, NEK10, NRM, MAPK7, IL17D, CA3, PYHIN1, TARBP1, HIF1A, IFI16, ARL6IP1, PDILT, GRHL1, ADAT3, FAM78A, PRPSAP1, SLAMF6, ANTXR2, PITPNB, ARID5B, NFKBIZ, RBMS1, GLCCI1, TBX20, STAU1,
PTGER4, LEPR, GREM2, SLC25A4, ITSN2, TTC39B, IL18RAP, SESN3, TRIM62, GLUD1, TXNDC16, PLEKHA2, KCTD10, RAB19, DOCK11, TEP1, PUS7, MAP3K14, ACP6, ABHD6, SLC2A3, SAE1, ERC1, ANKRD34C, AFTPH,
GNPTAB, GZMH, TMEM131L, JCHAIN, ADGRF3, LMO4, MIR34C, GART, IRF4, USP53, TMEM121B, GJA1, C9orf85, BNIP3, CEACAM1, SH2B1, VPS26C, DPP4, RERE, SMARCA4, FAR1, KLK3, MAP4, CLTC, ADGRF4,
CAMK1D, ARHGAP24, EAF1, CBY2, CBFB, EZR, CACNG7, SPATA21, PPP2R5A, ATP1B1, ADAM9, HERC3, SEPTIN10, RASGRF2, ANKRD33B, PLEKHG3, YY2, CLIP1, LRRC4C, HMCES, SAP30, KRTAP12-1, TTC5, ATP13A5, ZXDA,
GEMIN6, NAGLU, SPEF2, DENND5B, MAGI1, ATP6V1H, RAP1GDS1, NHP2, SCCPDH, P2RX3, PIK3CA, MTCH2, PRSS35, CARD6, GBP6, SETDB2, SUB1, TBCA, AFF1, EHMT2, MIR490, C1QTNF3, AHCYL1, ING3, CSN1S2AP,
ZDHHC21, KLHDC1, ADD2, BAZ2B, EVI2B, SSH2, CASP9, ACBD5, SLC49A4, NEK9, SCOC, RDH16, DNAJB5, DIP2B, CAPN2, LOC81691, CCDC198, TMEM106A, IL7R, ARID1B, CDC42BPA, OR4C6, BAZ2A, PLA2G7, THYN1,
GBP4, ILDR1, ATP10D, IVL, ATP10A, RRAGD, LEF1, ACSL1, SLAMF7, DPM1, KLF6, PPM1K, ZNF706, FAM91A1, SKIC3, AASS, POU2F2, SEPTIN9, FERRY3, GTF2H5, SEMA7A, SRPRB, BRCA1, METRN, SUSD1,
ANKHD1, ATP6V0A2, VPREB3, GTF2I, MTSS1, MAN2B2, MOSPD1, NECAP2, SRGN, LATS2, BCR, DENND2D, ENTPD6, TRIM46, SNAP29, HMG20A, SSR1, VPS28, TTLL12, CEP89, EEIG2, CPLX2, CHCHD10, JTB, MYL10,
SLC2A1, TMEM248, CDK2AP2, HLA-DOB, UBTF, WDR6, PSRC1, PPP2R5C, PIP4P2, SLC6A19, UQCRH, TKT, SLC35C1, VCL, SLC25A11, CNNM4, VAV2, TADA2B, TMEM39A, HMOX1, SCARB1, ZBTB38, ARID3A, TTPAL, ABCA7,
EME2, GNB5, ATMIN, ALAS1, NEFH, TPMT, GOT1, NCF2, CD72, MXD3, NOXRED1, SLA, DENND6B, GLTP, COLGALT1, IFT27, RPP21, FBXL15, NDUFA3, ACD, FBXO44, TPRN, FERMT3, STAB1, TFDP2,
KDELR1, AP1B1, ZAP70, UBE4A, ERG28, CACNB1, NFXL1, CNN2, FXYD5, SLC1A5, GMFG, PSTPIP2, BCL11A, MTMR3, PON2, ARF1, SLC52A3, ZBTB45, IKZF5, SLC9A1, FBXO7, CAP1, CRTC2, TPCN1, PRXL2A,
FLAD1, PON3, NXPE3, SYT11, SP140, GRK5, RAC2, NIBAN3, SLC35B1, CLPTM1, SLC25A25, ITPR3, SAP25, PPP1R21, H4C16, MRPS24, FEN1, RB1, EMC10, APAF1, TRAPPC1, TMEM237, ZC3H4, CYBC1, MRPL45,
TNFRSF13C, KCTD2, STXBP2, PEDS1, SIK1, VCPIP1, DRC9, ZMIZ1, FSTL3, MINK1, BAIAP2, CD2, CFP, REPIN1, RAB35, ARHGAP45, CSRNP1, TLR9, ALG2, AGBL5, MBD1, PI4KA, RASSF4, CDYL, IL15RA,
ATP6V0C, PPP6R1, ASL, BHLHE40, HAX1, XTBD1, CNTD1, ORAI3, FUCA2, MAP4K2, MAST3, TWF2, USO1, ST3GAL2, SIRT7, SLC50A1, CHST3, PHF2, RAPGEFL1, HNRNPUL1, SH2D2A, ADAP1, LMAN2L, LRRC57, PCGF2,
BCAP29, NEU1, PLEKHM1, DNAJC9, MAD2L1BP, PLIN2, CERCAM, GABARAP, GGA2, SDF2L1, TPD52, TAP1, GFPT1, PLCG2, BIVM, H6PD, FANCA, NFKBIE, HEXD, ZCRB1, TIFAB, TICAM1, MMP11, SFXN4, RALGDS,
VASP
